Set: BRD-K16190564
Species: Homo sapiens
Database: Harmonizome dataset LINCS L1000 CMAP Chemical Perturbation Consensus Signatures
Set type: small molecule perturbation
Association: gene-small molecule associations by differential expression of gene following small molecule perturbation
Measurement: gene expression by L1000 assay

Increased expression (147):
RPL39L C1QBP RBM3 TMEM14A DAZAP2 PXMP2 ARHGAP15 OSGEPL1 GLTP SKIC8 NPY6RP ENTPD1 FBN2 SUB1 MRPS16 DPH5 RXYLT1 ESPN NDUFAB1 PGRMC1 MAL VDAC1 MYCBP ZFHX4 MRPS7
HPSE2 RGS1 PMP2 RMND1 DDT RB1 BCCIP GATC UQCRC2 MRPL34 SDHB USP14 NOL12 HLA-DRA UCK2 EDEM2 RPL26 TPRKB UBA6 SLPI RBX1 SNRNP40 NDUFAF4 KIF5B ATP5MC3
REL NUTF2 PPIC FOXP3 LYRM2 CLDND1 TOMM22 ELP3 PTPRCAP UBA3 MRPL13 METTL5 RNASEH2A RPL35 GPR20 DMAC2L SMIM8 MCAM S100B LY6D MRPS22 CHMP1B PDSS1 PNO1 MEGF8
HLA-DPA1 ADK PHC3 ARHGDIB CCNC KCNC3 PDE3A CD53 MRPS12 CWF19L1 FABP5 CD58 KLF5 NT5C ADORA2B RPP14 HOXB7 PRPF39 TMEM230 JAM3 IFT57 MRPL17 CHPT1 AGK CCR7
MRPL42 SCIN RCBTB2 POLH GDE1 TXN RBBP4 POT1 HRH2 PECR HPRT1 YAF2 LSM4 ATG5 PSMA3 UQCRQ ERH SSR3 TRIM9 IER3IP1 LILRB4 LAPTM5 SNRPF TSPAN31 LAMTOR5
HIGD1A NUBP1 SNRPE ARPC3 ATP5F1C PPA1 DBH GLRX3 CCT2 SGPP1 HLA-DRB1 MRPS28 TSPAN6 PLAT CRYZL1 TFB1M NXPE3 ZNF669 SIVA1 PHAF1 TIMM23 DUSP10

Decreased expression (176):
SRF, PIP5K1C, TM9SF2, BTF3P11, HDLBP, TBC1D17, CENPT, NAA50, MIER2, CLSTN1, ATG4B, NEO1, SF3B3, EML3, MAP3K11, ZNF142, SERPINE2, EHMT2, H2BC21, MINK1, EGR3, CLASP1, ASIC3, CDC25A, INTS1,
CAMTA2, TRIM26, OBSL1, MIOS, CCDC81, UBE3A, DVL3, SETX, DGS2, TUBG2, CCPG1, DNAJC11, DCTN1, UBE2Q1, CNOT4, ADD2, ATG2A, PRDM2, KLHL25, WAPL, BAG6, SNRNP70, TBC1D10B, PF4, RBPJ,
C2orf42, ZNF580, USP1, MEPE, MORC2, SOX13, SLCO1B3, SF3B4, TMEM214, IP6K1, ZNF408, SRRT, CALCOCO1, YY1AP1, EIF3B, TRIP12, LRRC47, ZNF263, RBM10, PLXND1, SYNE1, HBD, DYRK1A, RAC1, ATP6V0A1,
SCN4A, JUP, PTPN4, MARCHF8, MFN2, C1orf159, PIAS4, RNF40, FXR2, SF3A2, ATOSB, IGHMBP2, CPSF1, INTS8, RERE, SND1, YARS1, EGR4, BIK, ZIC3, DNAJB12, FOXM1, FOCAD, B4GALT3, BRS3,
TRIM28, KDM4A, PRR36, TEAD4, INTS15, BRD1, ABCC8, NAA60, SCLY, KIAA0930, SF3B2, JARID2, ZNF589, HDAC5, NMNAT2, ARHGAP33, REG1B, EGR1, NRDC, NPC1L1, FGFR4, ARHGAP1, SF3A1, CDK13, ZDHHC7,
GABRB3, EIF2AK2, POLDIP3, ZNF574, PRPF3, FRAT2, COL2A1, REG3A, CEP164, SETD1A, HSP90B2P, STK38, NXF1, NCDN, RXRB, ITGB5, ATP2C1, EHD1, PPBP, STK25, KDM5C, OTUD4, NCAM1, SKIC2, DPF1,
ARFGAP2, DIAPH2, CYB5R3, GADD45B, GTF3C1, RUFY1, DDI2, ARHGAP26, DCX, UBA1, JAK1, SRD5A1, STIM1, ATG13, SEC16A, ALAS2, SART1, FAM53C, VGLL4, R3HDM1, ZNF862, RBM15, CELSR3, ZNF282, AMPD2,
UBQLN2
